Organism: Homo sapiens
Source: Enrichr library HDSigDB Human 2021
Set type: gene signatures collected for Huntington's disease research
Resource: https://www.hdinhd.org/

Genes (1593):
CRIP3, DOK5, MAB21L2, HOXC6, SYPL2, KCNJ2, AXL, ASRGL1, MND1, PTGDR, PLEKHG3, CBFA2T3, LHX8, GALNT14, DLX2, FZD8, SIX3, KCNK2, AGBL1, SPC24, ANKRD33B, NCAPG2, CDCA2, DPY19L2P2, C3AR1,
VWA5B1, MECOM, ULBP1, ARHGEF17, ADCY9, SNHG11, MARCHF4, LRRC18, EHHADH, NRG3, NTNG2, CCNA2, GBP3, SULT1A1, TUNAR, NEBL, COL19A1, H2BC7, CHRNA5, ARL4D, TNXB, GPC4, TNXA, EBF2, COL8A1,
OLFML3, AIM2, DEPTOR, SOX6, PNMA1, PROKR2, TRIP13, PLCB1, ITIH3, SCN2A, EFCAB11, OPTC, EBF3, MC4R, CARD14, EMX2, FYB1, PIK3AP1, SACK1D, PIK3R5, SHC3, GNRH1, TEX15, PLEKHA6, NUF2,
CILP2, KIF14, NEUROG1, SHISA3, GDF6, CROCC, RYR2, RAMP3, TAFA4, NIM1K, SSTR2, ACHE, SEMA3E, PIEZO2, GALNT17, DBF4, SPRY4, CRHR1, TNFRSF11B, SMPDL3B, RGS11, AUNIP, PCOLCE2, DOCK4, CCND2,
FOXO6, SLC25A13, CALB1, BIRC5, SYTL4, NPTX1, CNTNAP3, FOXG1, KAZALD1, PPP1R14B, PLTP, TMEM266, VSNL1, AMY1C, MOB3B, NXT1, MYO15A, TEKT1, VWC2L, SHC4, SYNDIG1L, CACNA1A, ZMYND15, EDA2R, PPP1R1B,
SH2D5, ZNF367, ANGPTL1, NDC80, CNTN1, HOXC8, KCTD14, PPP1R1A, MYB, HOXC13, VAV3, GRID2, UNCX, NTRK1, SIX2, CREB3L1, DCTPP1, C1QL2, DPY19L2, KPNA2, NUSAP1, DLGAP1, ALDH1A1, DHX8, NWD2,
C1QTNF7, VSTM2B, PTPRN, CTSF, FMO1, SCX, PODN, GALNTL6, ANGPT4, DKK1, ABCG5, CDC25C, CBLN4, FMOD, CLSPN, LBX1, ZNF503, HRH3, MIR493, FBXW12, MTNR1A, DPF3, GRM1, EXTL1, MAB21L3,
APBA1, PALMD, BEAN1, COL18A1, ADAM17, OOEP, TCF15, NRXN1, ACER2, H6PD, ASCL1, HSPG2, KIF4A, ADAMTS3, ADAP1, F13A1, CCBE1, HRNR, HROB, GLRA1, RUMY4, CDKN2C, SPC25, SOX9, KLHL6,
EVA1A, MB21D2, EMCN, SPTB, HMGB2, SDSL, SPATA25, SOD3, GJA3, TMEM97, SLC35G1, FAM111A, FSTL4, ALDOC, CPEB1, PLA2G4A, LIX1, SSH3, EXO1, FNDC5, ABCA1, HOXC12, TMEM74, DZANK1, GALNT1,
CREG2, MYOM2, GPLD1, FIGNL2, MIR541, MCM3, PLD5, KCNIP3, WNT6, KITLG, LTBP1, EMILIN2, CNTNAP1, IRS4, ZKSCAN2, AQP1, OLIG2, SP8, SYTL5, TP73, PLA2R1, HCN1, VSIR, MARCHF1, CPM,
FILIP1L, TLX3, VWA5B2, ABLIM3, STC2, NRGN, TNNI1, RBFOX1, TSHZ1, DMTN, PDE1A, ATP13A5, CCNB1IP1, GBX2, RCAN2, HOXB8, HMCN2, SV2C, MAMDC2, SLC18A3, NEURL1, PAX3, FGD3, TMEM150A, SLC1A5,
GRIN2A, SMCO3, LINGO1, HK2, HASPIN, MFHAS1, MBOAT1, PDZPH1P, SLC26A7, ESR1, CCN1, GPR17, GABRA2, TNFRSF1B, EFCAB6, CDKN3, LYVE1, HAPLN1, RAPGEF3, CHEK1, ECT2, GUCY1A1, HCK, NKAIN4, SELENBP1,
TENT5A, BCL6B, FOXJ1, OLFM3, DTL, GPM6A, MERTK, STUM, EMX2OS, XYLT1, P2RY14, RBM43, FLT1, HSD11B2, UBE2QL1, DLX1, MC2R, SERTM1, FGF1, EFNA3, HOXB7, CD55, ABRACL, SEC31B, LRIG3,
HSPB8, CA3, CLCN2, UBE2C, CNTNAP5, ZNF804B, SLC16A1, LDHA, CNRIP1, SSTR3, MGAT4C, MIRLET7A2, PAPOLA, AKR1B1, TSPAN17, MELK, CACNB1, RWDD3, CCDC3, SGO2, SPOCK2, EOMES, FRAT2, HOXC9, GSX2,
CRYM, CPAP, NRK, PLOD1, C1QTNF3, ISL1, DGKG, CHRDL1, NT5E, HOXD9, HHIP, ASIC1, TNFRSF12A, HOXB2, CPZ, C1QC, THSD4, ZCWPW2, CPNE7, C1QTNF2, EVI2A, CTSH, GPRIN1, GBP1, SLC6A12,
GSTA5, RUMY2, MATK, VSX2, SYCP2, H2BC6, ZNF385A, ISM1, COL12A1, FBXL21P, GRM8, CD9, COL7A1, GPC3, CXCL16, BARHL1, FAM162B, MYCN, PM20D1, NPR3, PCNA, CACNA2D3, TMEM108, EGFLAM, NAPEPLD,
ETV4, NOD2, PTPRR, ARHGAP30, MLF2, NPY2R, NEUROG2, ASPM, TUBA1B, TNMD, AEBP1, SLIT1, HOXC11, INSM1, SORCS2, APBB1IP, PLPPR5, WNT8B, FGD5, EBF1, SLC25A42, HOXD10, SKOR2, AKR1C2, JPH2,
ATP10B, KCNH6, LAT, SDK1, PTHLH, TBX20, FAM81A, CDC20, DOCK8, HOXA5, KDR, LRCH4, COL2A1, IRAG1, BUB1B, CCDC177, STAB1, DMRTA2, SCUBE1, ADRA1D, PAPPA, TIAM2, ITGA1, GAB3, ALX4,
H2BC11, GINS1, MEGF6, UBAP1L, COL24A1, LHX1, ARHGAP19, KCNMB2, ANGPTL2, VSTM4, FIBIN, LINC02210-CRHR1, CBR1, PAPLN, MYL6B, CDCA7, CDV3, CDH18, ESCO2, GUCY1B2, PLEKHH2, PDZRN4, GLI1, NRARP, MCAM,
SLC29A1, HPSE2, PROKR1, CYP7B1, WNT3A, LHX2, HOPX, SCD, ADCYAP1, PCLAF, CRAMP1, KCNJ5, NHLH1, H2AC7, SEC16B, SGO1, TBX2, SOX2, S100A3, NIPAL1, ARSJ, BMP3, MAPK4, RNF144B, EPYC,
PAX9, VAMP5, DMGDH, H2BC13, PAQR6, DOK2, FAM78A, MYLK, GCA, TCEA3, CCND1, NPNT, ADAMTSL2, MPPED1, CFH, DUSP15, NEB, SPOCK3, PON3, CABP7, CDK1, XK, CDK5R2, ATP2A1, GHR,
ADAM11, RXFP2, PLCD1, SRRM3, NEURL1B, PAX2, PCDHA4, EMB, KCNG1, CARMN, LRRC2, SLC5A7, CPA2, WNT5B, MEG3, SPSB1, TMEM163, TFAP2C, DBI, EPHA8, HNRNPA1, SIPA1L3, MIR654, ADGRD1, DPY19L2P1,
SPON1, CRISPLD2, CALB2, PRKCE, SOX1-OT, SEMA6C, MXRA8, ADAMTS8, CD82, KCNK9, MMP11, HMMR, PLAAT3, COL14A1, VIPR2, ABCB4, BDNF, SLC16A11, SLC8A2, LIN7A, ARFGEF3, LANCL3, THBD, MSX2, ADAMTS16,
WNT3, FRMPD3, TMEM145, LRRC23, FAM135B, SOX3, NEFH, HOXB3, GSX1, TGFB2, CPNE8, KIRREL2, ZBTB18, ITGA11, RERG, CDKN2A, LINC-PINT, SLC5A5, H3C13, FBXO5, SLC17A8, HOXC5, TCERG1L, GFRA3, GRHL3,
SEMA3C, NPAS1, GREB1, ARTN, CTNNA3, SP9, L3MBTL4, ABCD2, CD36, NGEF, PIMREG, HOXA1, RAB7B, SAMD3, PLEKHA4, RXFP3, LGR5, IRX2, DAZ1, SYCE2, BPGM, KNSTRN, ABI3BP, GBP2, LAMB2,
LSP1, AOPEP, GABRB1, COL9A1, TFAP2D, SLFN12, AKR1C1, GRK4, RIMS1, PAX6, PRTG, PIP5KL1, KCNF1, ZBTB46, RASGEF1C, LHX6, PRICKLE1, ABCB1, ANXA1, H2BC8, PRIMA1, IFIT3, ARX, MET, TBXAS1,
PTGER4, HOXD4, MC5R, TMEM238, GDNF, PTGS2, GPR157, COL15A1, ADAMTS18, CA2, FABP3, OTUD1, DDR1, S1PR1, CENPW, CSGALNACT1, FEZF1, MMD2, HMGN5, METTL21C, SLFN11, FOXB1, ASIC2, ORC1, THSD7A,
BATF, EPHA10, ISLR, PRKN, PSTPIP2, CLEC1A, CXXC4, CATSPERD, LYNX1, NGFR, PSAT1, FHDC1, REC8, GLB1L2, CCKAR, WNT4, ARSI, PGR, LIPG, GSTA1, TSHR, SSC5D, TWIST2, IFITM2, BTG2,
BCL11B, MNS1, HTR4, RSPO1, IL15RA, PRSS35, RNF181, ICA1L, CLRN1, MAF, PRC1, COL4A3, RNY1, AURKA, GGT5, GALNT6, HNRNPA1L2, GSTA2, CDO1, HEPH, JAKMIP3, RPRM, DLGAP5, WFDC2, GRM3,
AMY2B, ABLIM1, CRHBP, DNM1, HTRA1, STXBP5L, GPR61, SKAP2, ALDH4A1, HS3ST3B1, MYRIP, TRAF3IP2, SHISA8, NEUROD2, PAX1, DAZL, FZD5, RAPGEF5, ROBO3, OTOF, KIF22, RRAGB, JARID2, SUV39H2, CHRD,
STAC, PLCXD3, KCNJ8, PHYHIPL, H2BC10, DUSP5, PRSS3P2, KCNAB1, KIF11, BDKRB1, EMILIN3, CA14, RGS4, GALNT13, GTSE1, PLCXD2, HOXD11, ITGA6, TMEM255A, HMGCS2, TRPM6, AMY1A, HOXA7, MYBPC1, EFEMP1,
PDZD2, FGF12, TMEM63C, FGL2, MYBL2, ABO, MYH11, TBX3, RAB3C, LMO1, CLSTN2, CERCAM, DUSP14, EZR, MINAR1, OTX1, IGF2-AS, BFSP2, RUMY3, TK1, CLVS2, SYTL2, CKMT1A, ANGPT1, FOXC2,
HOXB6, GBX1, ABLIM2, CEL, SYBU, F11R, SCUBE2, VSTM5, FAM163B, PPP2R2C, CEP55, PTPRZ1, TSHZ2, CNTNAP3C, PRRX2, SOX2-OT, KCNA4, FLYWCH2, SOX1, PLPPR4, MCM10, CDCA3, GPD1, ARHGAP36, HOXC10,
CENPM, CSMD1, ADH1A, HELT, DBX2, PDE8A, BARD1, CKS1B, DMRTA1, HRK, SHISA2, SEMA3B, SKA3, SNCG, SLC6A17, FBXO48, MAFF, POU3F1, ANKFN1, TMOD1, CSPG4, PRDM13, USP1, MIR670HG, MASP1,
PDE8B, MYO18B, RAD51AP2, CDC6, APOB, FAM241A, ETV1, COBL, FZD9, DLX6-AS1, SEMA5A, PIPOX, HUNK, AMY2A, ZFR, ADAM12, RUMY1, ANKRD34B, KBTBD7, TOR3A, ARAP1, ASGR1, LTBP4, TSHZ3, COL5A1,
GJB2, DKK2, SFRP1, ASAP3, MFAP5, VILL, DHFR2, ADCY8, AFAP1L2, ARHGEF33, LGR4, SULT1A4, STAC2, KCNK3, RIT2, ADCY1, DMRT3, LHX9, GRM4, RGMB, HEY1, FBXO32, CYP4V2, TOP2A, ADRA2B,
AKAP7, SLC6A13, KLF5, HOXA4, APOD, AIRN, PRSS2, SEC14L1, PSRC1, WNK4, ACKR4, GPR22, PRKG2, JAG2, MLC1, SNED1, SNPH, FEN1, SMIM17, RSPO3, FMNL1, CCNB1, GPR158, STAG3, HOXA3,
PIWIL4, TNFAIP6, NPHS1, HOXA10, SCN5A, FRZB, KCNT1, COL27A1, RNF220, SHANK1, PPARGC1B, RLBP1, CLDN1, SDK2, DISP3, HNRNPA1L3, KLHDC8A, NRG2, LAMP5, FHL2, SULT1A2, PROCR, CDCA7L, XPNPEP2, DCHS2,
SPTBN4, PLXDC1, SERPINB1, UNC13D, SLC1A2, COL1A1, CSDC2, RNF207, WNT7A, HIVEP3, KLHL3, TLE6, COL11A1, GREM2, PANTR1, H3C14, RIMBP2, CDON, RTN4RL2, ESM1, HOTAIR, TMEM98, MGP, AJM1, PDZD7,
VAX1, EDAR, CDH3, PMEL, SPRY1, HOXB9, OSBPL10, PTPRN2, HPGD, TRIM47, RTKN2, ARL6IP1, LHX3, LMTK1, COL22A1, CCK, BMP1, CXXC1, MLF1, SUSD4, TBR1, MPZL2, CDCA5, LFNG, USP44,
STAP2, SCRT1, MIR487B, CBLN1, DAZ2, CCNB2, FOXF1, ME3, CLCN1, KIF20A, LAYN, PITPNM3, ACTN2, EPHX2, AKR1C4, RAPGEFL1, RARRES2, CASP12, CKS2, HS6ST3, MCM5, KCNMA1, CHAF1B, LITAF, RFLNB,
PYGB, ATP13A4, WIPF3, RASGRP1, NGF, GALNT9, NR2E1, VSTM2L, ADAMTS2, SLC44A5, ITGA9, CDHR4, GATA6, NTNG1, FILIP1, UNG, TMEM51, FZD10-AS1, IQSEC3, FLRT3, ALDH1L1, CITED1, TBX15, SEL1L3, HOXB5,
RFX4, KCNN4, LRMDA, CDH5, DPYD, PRSS3, ADAMTS10, SLC6A11, SLFN12L, TRIM59, RASAL1, FOXL1, IL6R, RNR2, EGR2, NIPAL2, GABRA1, STARD4, SAP30, RHOJ, RPH3A, JPH1, ADCY7, ZNF385B, ASF1A,
FAT2, ITGA3, STK33, PTGFRN, PITX3, CHRM2, FBXO40, ERCC6L, DLX6, SLC67A1, KCNS3, NRSN2, DACT2, MAD2L1, ISL2, HTR1B, SLC8B1, B3GNT6, KIF2C, MRC1, ESRRB, MCTP2, TEK, SLC6A2, NOTUM,
CENPQ, PPFIA4, HTR3A, PPP1R3C, STRA6, STK32B, EDA, ADH1C, NHLH2, ADGRF5, ADCY2, MIR9-2HG, GMNN, OTX2, SHCBP1, TM4SF1, NHS, ULBP2, LLGL2, RAN, SOX11, POLR1B, NEFL, VGLL3, CRTAC1,
MYO16, PROSER2, INSIG1, AKR1C3, ERMN, MTUS2, DAZ4, SLFN13, TJP3, COLEC11, IL1RAPL2, MOGAT2, PDGFRL, SYNE4, ADAMTS17, GPR146, SLC6A9, DRGX, ALK, ANK3, H2BC4, HOXC4, INF2, MYLIP, NDUFAB1,
CD300C, NELL1, SCN9A, CDC42BPG, SMOC2, TYMS, SOX10, DOCK6, NEK2, GASK1B, DAZ3, ID4, NXPH3, WNT11, TMC3, PAX5, MT3, MAB21L1, INA, CYP27A1, CENPF, LYNX1-SLURP2, CFAP54, EYA4, TRAF1,
ADRA1B, A2M, RET, FRAT1, MCC, ITGA10, HOXD8, LINGO2, MME, IKBKE, KIF4B, ARHGAP6, DDAH1, MRO, FSTL5, FAM180A, CPED1, UBL4B, AURKB, SPDL1, MMP23B, RASSF3, NES, ASB18, H2AC4,
CDCA8, RANBP1, HOXD3, TMEM119, HAT1, SLC13A3, DLG2, PRPH, OLIG1, FGF9, TEX30, ERBB3, B3GNT5, LMX1A, FRRS1, NTM, SOX5, BRCA1, AMY1B, CAV1, CDH19, ELFN2, GPC5, IGF2, SULT1A3,
POLR2D, TUBA1A, MIR483, KCNA2, BDH2, OSBPL6, SLITRK2, H2BC5, CHMP2B, SEMA3A, TRMT9B, CACNA1H, ANKRD35, POU4F2, THY1, GREB1L, DAAM2, SYNE3, TMTC1, TMEM132E, MYOCD, ENO4, IGFBP7, PCGF5, PLEC,
ABCC4, DPP4, RYR1, DNPH1, GSTA3, COL6A2, RADX, GDA, KIFC2, TMEFF2, HS3ST5, SHH, NR4A2, CD300A, PKHD1L1, GRIN2D, SLC14A1, OTP, CYP26B1, KCNJ6, CKMT1B, HTR7, SIM1, H2BC21, OLFML2A,
DNAJC9, ZMAT4, ADAMTSL5, TBXA2R, GLDC, SNTA1, ARG1, SLC35F1, FXYD7, SMPD5, DUT, B4GALT1, IFITM1, ACSBG1, RASA4, RRM1, PAX7, PHF19, PF4, OCA2, HS3ST2, ACYP2, EVA1C, FGFR4, ETV5,
FAM167A, BST2, ELOVL2, ACE, RGCC, PRDM16-DT, FMO4, ADAMTS1, ITGBL1, EME1, ANKRD45, ADAMTSL3, ISLR2, SLC30A3, CORIN, LNX1, IL17RB, LHX5, EEF1A1, PMFBP1, LAMA3, DENND11, NKX2-1, ANO3, MT2A,
DLK2, PABPC1L, VIPR1, IL34, MST1R, RPS6KL1, SLC17A7, CHRM3, MYOM1, UHRF1, ANO2, ASB2, FBLN2, CAMK2A, CHODL, FGF10, LRRC38, TRPC5, SLCO2B1, FOXD3, CELSR1, CA8, HOXB4, ELAPOR2, RASL11A,
PRSS1, SLC12A5, IL33, KCNE4, DCT, GAS2L3, KCTD16, NELL2, PPP1R13B, HRC, PI15, DHH, MARCHF11, UNC13C, HOXA2, NTRK3, FLVCR2, PLSCR4, ADAMTSL1, INKA2, KCNH3, CRIM1, HOXA6, KCNH1, SIDT1,
PTGFR, EML6, SLC6A15, DHRS3, SLAIN1, ZPLD1, PKD2L1, LTBP2, SHMT1, DUSP6, HLA-DQB2, SERPIND1, PPP1R16B, GRIN2C, CKAP2L, KLHL14, PRDM16, PTH1R, MEIS1, SEMA3D, ZNF703, PDLIM1, FREM1, PARPBP, CYP2S1,
SCN10A, KCTD8, ARC, HOXD1, TAFA1, KYNU, PCDHA2, TRIM9, MFNG, KIAA1755, GRM5, NPHS2, FEZF2, TBX18, CASZ1, BMP2, GPAT3, TNFRSF25, COL9A2, TRPA1, PBK, SLITRK6, DHFR, CLSTN1, TRHDE,
H3C15, TMTC2, FAM89A, ASPG, LGALS4, NEUROD6, CAPN5, RTL5, EEF1A1P5, SAT1, ASTN2, BCAN, CD83, CD40, STRA6LP, IFITM3, PNMA5, HOXA11-AS, MSRB3, RUNX2, POU3F3, CHRNA3, SLC35F4, CSF2RA, MEIOSIN,
HTR1F, ZNF648, WEE1, SKOR1, MIR1197, VEPH1, HOTAIRM1, SNTB1, S1PR3, CDH9, PTGS1, HLA-DQB1, RIPOR2, TTC6, CHRM1, SYNPO2, IGFBP5, PTGER3, MEOX1, ITGB8, LARS2, PAX8, CTTNBP2, TRPC4, HIVEP2,
COLGALT2, NLRP5, SYNM, RASA4B, PRSS12, HOXA-AS3, ADH1B, ALDH1A2, DES, LTK, CALCR, DYRK3, IRX5, CACNA2D2, LHX4, COL8A2, POU4F1, AGPS, AOX1, ANKRD55, CNTNAP3B, PENK, GNAT1, SLC22A3, GPC6,
EMX1, SYT2, ACVR1C, MIS18A, ZNF804A, DIO3, ZFYVE28, BUB1, ALX1, GPR4, RAPGEF4, SLC8A1, BMF, FER1L6, MATN3, ENC1, SKAP1, DAGLA, DDIT4L, H2AC8, FSBP, EPHA5, LMX1B, OIP5, DPYSL4,
SPOCK1, FAM174B, LRTM2, FIGNL1, KCNG3, TRIM63, RBM20, HS3ST3A1, STON2, NDP, GREM1, CILP, MAGEB18, RNF152, NEFM, CNTN4, MKI67, CNTN3, RTL4, TMEM117, SCN11A, RRM2, TFAP2A, RGS5, ASPA,
COL6A5, ULBP3, LRRK1, KLHL1, ACTA2, MT1X, HYAL1, MEOX2, PCOLCE, LYZ, CCN4, LVRN, OBSCN, ALX3, PLXDC2, PTCH1, ALPL, ZBTB7C, CALN1, PF4V1, COL20A1, SLIT2, ADAMTSL4, CKAP2, RADIL,
NKX6-1, TRPM5, DGKB, CACNG8, SLC18A2, DUSP29, EPHA7, BAIAP2L1, AJAP1, MSX1, CUL9, SIPA1L2, LRR1, DPT, ASIC4, PAPOLB, DOCK9, CP

Gene list: Genes Changed In Brain Vs Spinal Cord Derived OPCs From E13.5 Mouse Embryos PMID30078729
Study: PMID:30078729
